Organism: Homo sapiens
Source: Harmonizome dataset CM4AI KOLF21J CRISPRi Gene Perturbation Atlas
Set type: gene perturbation
Association: gene-gene perturbation associations by differential expression of gene A following perturbation of gene B
Measurement: gene expression by RNA-seq

Increased expression (312):
TMPRSS11D, PNMA5, TM4SF20, CLEC19A, SH2D6, CDKN2B, LRRC55, RPLP1, NFAM1, ADH1A, FABP2, TNFSF18, TNFSF10, GYPB, CAPNS2, BTLA, FOXA2, LY86, CD96, LILRA6, NOTO, DNAJC5B, WDR87, OR52H1, SLC26A1,
CD1D, CD160, MGAM2, UGT1A8, PDYN, C19orf67, MYOM3, CLEC14A, KCNU1, HIC1, TDO2, GAD2, FAM9C, EPHB3, CCDC83, TWIST1, OR5A2, HIGD1C, PSD2, ANKRD30A, LGALS4, BMP5, TAS2R13, ALPK2, UNC45B,
GFI1, BIRC7, CXCL2, POSTN, MS4A15, SLC28A2, OR51L1, MMP28, BFSP2, IL2RG, VSX1, LKAAEAR1, CCDC116, DRC5, RAG2, YIPF7, MCHR2, KRT86, WDR64, FOXC2, GC, GRAP, SPATA22, MLANA, MSGN1,
HNF1A, ACE2, ZNF728, GGTA1, MYOCOS, LOC114841035, ERLN, EXOC1L, C1orf202, LOC124904542, CFAP276, TMEM225B, MEIOSIN, INSYN2B, ODAPH, SPACDR, CPLANE2, AJM1, GDF9, FRK, FOXD1, COX7A1, HDC, RS1, ELAVL4,
DNMT3L, ERAS, SPDYE6, RAET1G, USH1G, GUCA1C, NTRK1, CFHR3, XKR3, PCDHB13, PCDHB10, PABPC1L2B, C7orf57, PIWIL3, C1QTNF8, SLAMF1, SH3TC1, TLR8, TLR5, ZIC4, C10orf67, SCN10A, ZSWIM2, ERVFRD-1, LHCGR,
NPIPB15, CYP2A6, WFDC6, GOLGA6C, HMGCS2, TRIM55, PCDHGA3, BAHCC1, APBB1IP, LMOD1, P2RY13, MUC17, IL1B, CXCR5, VNN1, HHLA2, PCDHGB5, TFAP2B, CTF1, GLYATL3, CCL25, KCNK4, DNAJB13, RBMXL3, ZNF541,
CSTA, PIH1D2, AQP6, P2RX3, C8orf89, BCL2L15, FLRT3, LDLRAD2, POU4F1, KCNA5, KCNA7, ADCY4, MGP, WNT10B, SLC18A3, MB, MZB1, PRTN3, ZIM2, OTOP2, EGR2, NTF4, LRRC15, SAMD5, UTS2R,
ITGB7, ZC3H12D, ZGLP1, CLEC9A, SCNN1B, FCRLB, CRHBP, ITGAM, GREM1, FITM1, OR14A16, GGN, NUTM2D, LPO, FZD1, MAPK11, IL12B, MMP12, ANGPTL3, MT1A, SLX1A, TGM3, TGM2, IFNK, TMPRSS13,
PTPN7, OR10G4, ANXA1, ASCL2, NEUROD4, CYBB, ZMYND12, PLA2G4E, KRT17, ZMYND15, ZMYND10, APOA1, ANKRD62, PRR19, LRRC36, TTLL9, VENTX, TMEM114, OSBPL2, RPL7L1, RPL18, LMO4, CRIP3, MBNL1, SLC12A1,
DISP3, DTL, RWDD3, STK11, WDR18, UBE2V2, TUBA1C, SCNN1A, MTCH2, NAP1L2, RPL24, CCND3, SELENOW, BLTP2, GJD3, FAM86B2, LCP1, C12orf42, AOC2, C6orf120, UTP3, TRMT13, AP1M1, REV1, CBR4,
S100PBP, PCDHB14, HINT1, COX6A2, AURKB, ACSL6, SSBP4, SERHL2, NUDT2, PNMA3, PARP10, RPS27A, BABAM2, MTA2, MPPED1, SMIM10L2A, EFS, SMG1, TSC22D2, HDLBP, BCAP29, NECAB1, HMGA1, RPL7A, HERPUD2,
NOL9, REST, POC1B-DUSP6, SALL4, CYRIA, FLRT1, PLEKHA3, TMEM250, PCM1, CTCF, FOXO3B, PDIK1L, SPIRE1, RANBP1, XK, LRWD1, SNAPC1, ARMCX1, DCAF1, SNED1, TPK1, NHP2, GAS2L3, RPS3, HAX1,
AK6, LITAF, MRPS14, GEM, CNST, BEND4, RAD51AP1, CRHR1, LIN7A, COXFA4, ARHGEF1, FOXK1

Decreased expression (118):
SPMAP2L, SULT6B1, ABCA4, STAP1, LHX1, CCR10, MMRN2, ASCL5, TMEM191C, ANGPTL4, PADI3, ZNF214, FETUB, CACNA1F, VSTM2A, GPR34, PNLIPRP2, MAP6D1, DLK2, ASIC4, C1QTNF2, OR2AT4, SLC16A11, HES4, SLC4A9,
GSTM2, OMA1, ADAM7, CER1, BHLHA15, CSDC2, RAD9B, WFDC1, TBC1D32, ZNF165, LOC107985101, SPAG5, SYNE1, CAMK2N1, FGFR4, ELFN1, FAM111B, DCLK3, SMTNL2, CLPSL2, DGCR6L, RNPC3, GON7, GNA14, PACSIN3,
SLC41A3, TOB1, USP50, ADGRB3, TRIM52, GCC2, ZNF202, FURIN, TBX6, MEAF6, NOP58, RABL3, KLC3, PNPLA5, ACTL6B, FGFR3, PLXNA2, NDC1, SMN2, TEAD1, DCTD, STAT1, FBXL17, DUSP13B, PVALEF,
CD52, CBL, ZNG1A, C1orf174, ZCRB1, ANKRD17, ATP6V1E2, DNASE2, CHAF1B, CNTRL, ANKRD54, QRICH1, MGMT, SH3BP1, PCDHGA8, ZNF626, MAD2L1, PHKB, SAXO2, REXO4, RAB40C, TTYH2, CHTOP, PIGA, NFKB1,
SLC35D4, MYCBPAP, OTOGL, GPHRB, FMO4, KLHDC3, CLDN7, MARK2, MLLT10, HS3ST2, TBC1D16, CALN1, LTA4H, TCF7L2, TDP2, PCF11, EXOC8, ZNF624

Gene set: SYT13
synaptotagmin XIII. This gene encodes a member of the large synaptotagmin protein family. Family members have an extracellular N-terminal transmembrane domain and a cytoplasmic C terminus with two tandem C2 domains (C2A and C2B). Synaptotogmin family members can form homo- and heteromeric complexes with each other. They also have different biochemical properties and developmental profiles, and patterns of tissue distribution. Synaptotagmins function as membrane traffickers in multicellular organisms. Two alternatively spliced transcript variants that encode different protein isoforms have been described for this gene. [provided by RefSeq, Oct 2011] (NCBI Entrez Gene Database, 57586)
